Demeclocycline_HepG2/C3A
Homo sapiens, Harmonizome dataset Tahoe Therapeutics Tahoe 100M Perturbation Atlas

Demeclocycline perturbation in HepG2/C3A cell line (Tahoe Therapeutics)

Set type: drug perturbation
Association: gene-drug perturbation associations by differential expression of gene following drug perturbation
Measurement: gene expression by RNA-seq

Increased expression (100):
- SERPINA1 (serpin family A member 1)
- IGFBP1 (insulin like growth factor binding protein 1)
- PLCB1 (phospholipase C beta 1)
- APOB (apolipoprotein B)
- ITGA2 (integrin subunit alpha 2)
- ERRFI1 (ERBB receptor feedback inhibitor 1)
- SVIL (supervillin)
- SAMD4A (sterile alpha motif domain containing 4A)
- DSPP (dentin sialophosphoprotein)
- HIVEP2 (HIVEP zinc finger 2)
- PDLIM5 (PDZ and LIM domain 5)
- FAM107B (family with sequence similarity 107 member B)
- EXT1 (exostosin glycosyltransferase 1)
- HSP90B1 (heat shock protein 90 beta family member 1)
- KYNU (kynureninase)
- ANKRD1 (ankyrin repeat domain 1)
- MBNL2 (muscleblind like splicing regulator 2)
- LRRTM4 (leucine rich repeat transmembrane neuronal 4)
- ATXN1 (ataxin 1)
- FOXP1 (forkhead box P1)
- IMMP2L (inner mitochondrial membrane peptidase subunit 2)
- ENO1 (enolase 1)
- PEG3 (paternally expressed 3)
- AHR (aryl hydrocarbon receptor)
- FAT1 (FAT atypical cadherin 1)
- PAWR (pro-apoptotic WT1 regulator)
- GK (glycerol kinase)
- SYNE1 (spectrin repeat containing nuclear envelope protein 1)
- CRIM1 (cysteine rich transmembrane BMP regulator 1)
- HSP90AB1 (heat shock protein 90 alpha family class B member 1)
- DUSP16 (dual specificity phosphatase 16)
- TCIM (transcriptional and immune response regulator)
- INTS6 (integrator complex subunit 6)
- MAN1A1 (mannosidase alpha class 1A member 1)
- NEDD9 (neural precursor cell expressed, developmentally down-regulated 9)
- ROBO1 (roundabout guidance receptor 1)
- DDIT4 (DNA damage inducible transcript 4)
- DSTN (destrin, actin depolymerizing factor)
- IGF1R (insulin like growth factor 1 receptor)
- ELL2 (elongation factor for RNA polymerase II 2)
- CCL20 (C-C motif chemokine ligand 20)
- DHRS2 (dehydrogenase/reductase 2)
- ZNF638 (zinc finger protein 638)
- JMJD1C (jumonji domain containing 1C)
- PHF3 (PHD finger protein 3)
- NEDD4L (NEDD4 like E3 ubiquitin protein ligase)
- TNFAIP3 (TNF alpha induced protein 3)
- MBNL1 (muscleblind like splicing regulator 1)
- SOS1 (SOS Ras/Rac guanine nucleotide exchange factor 1)
- EIF4G3 (eukaryotic translation initiation factor 4 gamma 3)
- CRY1 (cryptochrome circadian regulator 1)
- LRMDA (leucine rich melanocyte differentiation associated)
- TNFRSF21 (TNF receptor superfamily member 21)
- PLOD2 (procollagen-lysine,2-oxoglutarate 5-dioxygenase 2)
- CANX (calnexin)
- SKIL (SKI like proto-oncogene)
- ADARB1 (adenosine deaminase RNA specific B1)
- AFF1 (ALF transcription elongation factor 1)
- SERPINE1 (serpin family E member 1)
- VMP1 (vacuole membrane protein 1)
- KRT23 (keratin 23)
- HSPA5 (heat shock protein family A (Hsp70) member 5)
- GCLC (glutamate-cysteine ligase catalytic subunit)
- LDHA (lactate dehydrogenase A)
- C3 (complement C3)
- MYO1E (myosin IE)
- ASAP2 (ArfGAP with SH3 domain, ankyrin repeat and PH domain 2)
- KIF21A (kinesin family member 21A)
- SEPTIN9 (septin 9)
- BPTF (bromodomain PHD finger transcription factor)
- HS2ST1 (heparan sulfate 2-O-sulfotransferase 1)
- GFPT1 (glutamine--fructose-6-phosphate transaminase 1)
- MBNL3 (muscleblind like splicing regulator 3)
- TIMP1 (TIMP metallopeptidase inhibitor 1)
- AKAP13 (A-kinase anchoring protein 13)
- MACF1 (microtubule actin crosslinking factor 1)
- AGAP1 (ArfGAP with GTPase domain, ankyrin repeat and PH domain 1)
- RABGAP1L (RAB GTPase activating protein 1 like)
- ARIH1 (ariadne RBR E3 ubiquitin protein ligase 1)
- SETX (senataxin)
- TGFBR2 (transforming growth factor beta receptor 2)
- FOSB (FosB proto-oncogene, AP-1 transcription factor subunit)
- APLP2 (amyloid beta precursor like protein 2)
- ABTB2 (ankyrin repeat and BTB domain containing 2)
- GLS2 (glutaminase 2)
- FTH1 (ferritin heavy chain 1)
- MAP1LC3B (microtubule associated protein 1 light chain 3 beta)
- VPS13D (vacuolar protein sorting 13 homolog D)
- PTPRK (protein tyrosine phosphatase receptor type K)
- ID2 (inhibitor of DNA binding 2)
- YWHAZ (tyrosine 3-monooxygenase/tryptophan 5-monooxygenase activation protein zeta)
- SLC7A11 (solute carrier family 7 member 11)
- DNAH5 (dynein axonemal heavy chain 5)
- A2M (alpha-2-macroglobulin)
- HSPD1 (heat shock protein family D (Hsp60) member 1)
- TLE4 (TLE family member 4, transcriptional corepressor)
- LMO7 (LIM domain 7)
- SPTBN1 (spectrin beta, non-erythrocytic 1)
- IFRD1 (interferon related developmental regulator 1)
- FUS (FUS DNA/RNA binding protein)

Decreased expression (100):
IGF2, AKAP12, HMGA1, TMSB10, APOA2, NDRG1, CP, RUNX1, RPS21, RPS6, RPS19, MT2A, VPS54, ATP1A4, FERMT1, KCMF1, RPS24, RPL34, S100A9, DTNA, MSI2, FLNB, ATP10A, RNF213, RBPJ,
PTPN12, VEGFA, FNDC3B, RNASET2, STAT1, RPS6KA3, ZMYND8, B4GALT5, IFITM1, RPL26, CAMK2N1, AGRN, ARID3A, CDYL, EML4, RIGI, RPLP2, HLA-A, B2M, RBCK1, PLEKHA1, PPP2R5E, ACTN1, RBM25, APOE,
RPS3, SLC2A1, MAML2, RPL23, TOMM20, PTBP3, NPAS2, RPL35A, PITPNC1, PELI1, UBE2D2, DHFR, NRIP1, ELF2, AMBP, KDM7A, ARHGAP26, S100P, FBXO11, NPEPPS, GATAD2B, SCD, PARD3, GMDS, ARID4B,
RPS14, NT5C2, RPL31, SH3KBP1, HSPG2, MAP4K4, MIDN, RASGRF2, RPL9, BSG, PPARG, GNAS, ZFHX3, CBFA2T2, ARHGEF18, BIRC6, MYL6, UACA, RPL37A, PLEKHA7, TNS1, SEPTIN10, SLC6A8, RAPGEF5, SORL1
